Organism: Homo sapiens
Source: Enrichr library RNAseq Automatic GEO Signatures Human
Set type: genes differentially expressed between conditions of a GEO RNA-seq study

Up-regulated or higher (250):
ABCA5, ABCC5, ABCC6P1, ABCD3, ABHD10, ACO1, ACTG1, ADAMTS8, ADARB1, ADGRA3, ADGRL2, AMIGO2, ANLN, APBB1, APCDD1, ARG2, ARL3, ARL6IP1, ARSI, ASF1B, ATAD2, ATP1B1, AURKA, BCAT2, BHLHE22,
BUB1, BUB1B, BUB3, C2CD2, CAMK1G, CBX5, CCDC157, CCDC77, CCN2, CCNB1, CDC20, CDC27P1, CDC50A, CDC6, CDCA7, CDH11, CDH24, CDK1, CDKN3, CEMIP, CERK, CES1, CHI3L1, CIAO1, CKS2,
CLU, CNN2, CNN3, COL8A1, COMP, CRYAB, CRYZ, CTNNAL1, CXCL12, DDIT4L, DEPDC1, DHRS3, DIO2, DIXDC1, DNAH9, DNAJC9, DPYSL3, DSN1, DTL, DUSP1, DUXB, E2F1, EFNB2, EID1, EIF3L,
ELAPOR2, ELFN2, EMP2, ENPP1, ENTPD4, ERICH3, ERLIN2, ERRFI1, ESAM, ESCO2, EXO1, FAM111B, FAM171B, FBL, FEN1, FLNC, FNDC4, FRZB, GALR2, GINS4, GLCE, GLIPR1, GNAT2, GNG2, GPATCH11,
GPRC5B, H2AZ1, H2AZ2, HEG1, HEPHL1, HSPA8, HSPH1, ID3, INCENP, INPP5F, INTS10, ITGA8, IVNS1ABP, KCTD12, KIF20A, KIF20B, KIF22, KIF23, KIF2C, KIFC1, KLHL7, KNL1, KPNA2, LOXL4, LRRC15,
LRRC37A11P, LTA4H, LTBP2, MAD2L1, MAN1A2, MAN2A1, MCM10, MCM3, MCM5, MCM6, MIOS, MLLT11, MRPL51, MSI2, MT-CO3, MT1X, MYOC, NASP, NCAPH, NDC1, NECTIN1, NEDD9, NMB, NR4A1, NR4A2,
NT5DC2, NUSAP1, P3H2, PA2G4, PAPPA, PBK, PCNA, PDK4, PEG10, PHTF2, PIAS2, PKP4, PLCXD1, PLEKHH2, PLK1, PLK4, PMCH, POLR3E, POLR3G, POPDC2, PPFIBP2, PPIP5K2, PRC1, PRELP, PRKCG,
PSG4, PSG5, PTTG1, RAD18, RAD54B, RALGPS2, RBM14, RBM47, RFC3, RFC4, RFWD3, RHOBTB3, RNF128, RP11-554D14.4, RPL3, RPL7A, RPLP0, RPS3, RRM1, RRM2, SACK1D, SCARA3, SDC2, SEMA7A, SERINC2,
SESN3, SHCBP1, SIAH3, SIPA1L2, SIRPA, SKA3, SLC25A40, SLC25A5, SLC5A3, SLC7A8, SMIM11B, SORT1, SPAG5, SSX2IP, ST3GAL5, STMN1, TACC3, TBC1D14, TDP1, TFRC, TGFB3, THY1, TIMM21, TM4SF1, TMEM217,
TMPO, TMT1B, TPM1, TPRX1, TRPM6, TSPAN13, TUBA4A, TUBB4B, UACA, UBE2C, UBE2S, UBE4B, UHRF1, UNC13B, USP13, USP37, VCAN, WDR62, WDR93, XPNPEP2, XYLT1, ZDHHC22, ZNF185, ZSCAN4, ZWINT

Down-regulated or lower (250):
UBA7 FILIP1L ARRDC4 NFKB1 UBE2L6 GBP5 CYP1A1 CMTR1 LRRC49 THUMPD2 GBP2 WTAP DDX60 TAP2 CMPK2 KLF11 NR1D1 APOL6 CH25H KCNT2 CPEB2 RNF213 PTGS2 C1S JUN
BATF2 EVC IRF7 ELFN1 C3 TRANK1 NFKB2 CEBPG H4C8 CNR1 COL3A1 HLA-B ATP10A ARID4B ARRDC3 OGA GJA1 SNAPC1 ZNF844 GADD45B UBC CARS1 PPP1R15A SLC43A2 BACH1
ABL2 IL32 XBP1 COL4A1 PLK2 ETS1 NFE2L3 TSLP DUSP10 CD82 TREX1 GBP3 TLR3 SERPINE2 CAV1 GALNT15 BTN3A1 PLEKHM2 SMURF1 NUPR1 TYMP SHFL NMI SPAG9 CCNL1
ZNF44 SECTM1 SOD2 H2BC21 ZEB2 CXCL11 NLRC5 RBM43 TRIM14 RSAD2 TAPBP PSMB9 CASP7 LGALS3BP PARP12 ENPP2 FLCN HDAC9 TNFAIP3 RRAGC SERPINB10 CITED2 ELF1 IFIT3 RTN4
IFI16 IL15RA IRAK2 IFIT2 CXCL10 RBCK1 MAFF PARP14 APOL1 MDM2 TAP1 FN1 C6orf62 OPTN TRAF1 IFI44 S1PR3 PATL1 RGMB DDX60L ADAR IL1A AQP1 NCOA7 CNP
WARS1 SP100 EHD4 KLF4 HERC5 ZBTB43 GCA APOL2 XPC COL15A1 PARP10 OGFR APOL3 TSC22D1 EPSTI1 IRF1 FOSL2 CCL5 CFAP57 ADM2 H2BC8 TRIM38 CHAC1 ASNS S100A10
TMEM140 LPAR1 IFRD1 SYNE1 ISG20 TAB2 DCP1A TRIB3 RELB GMPR PSAT1 OASL TRIM22 NR1D2 GPR176 FGF2 CTSK RIGI CSF1 SH2D5 IL4I1 STAT1 NAPA DDIT3 GBP1
IL1R1 ZNFX1 RTP4 FBXO6 ATF3 BACH2 BIRC3 HMGCS1 TNXB ITPR3 PNPT1 CYLD RND3 MMP19 RCAN1 KLF10 CTSL TLR2 TRIM56 TXNIP CRYM CHD2 PMAIP1 PSME1 CFH
LGALS9 IL10RA GPBP1 AGRN USP18 TRIM25 PHGDH LRRN3 BTG2 ACTN2 SQSTM1 N4BP1 ZNF627 SLC9A8 PHACTR4 TBX3 MOV10 NBPF19 HLA-E KDM6A AP5Z1 SLC6A9 ZC3HAV1 SAMD9L IFIH1
COL6A1 FOSL1 PML PLEKHA4 CALCOCO2 IL20RB HELZ2 STAT2 UAP1L1 ERAP1 SESN2 RPLP0P2 GORAB HES4 TRIM69 SLC3A2 TSC22D3 PPP4R4 HLA-C SAMD9 DDIT4 GADD45A SLC44A2 EGR1 MED13L

Gene list: Divergence Homeobox Eutherian Mammals GSE80282 1
Study: GSE80282
